Organism: Homo sapiens
Source: Enrichr library FANTOM6 lncRNA KD DEGs
Set type: genes differentially expressed after knockdown, knockout, mutation or overexpression of the named gene
Resource: https://fantom.gsc.riken.jp/6/

Up-regulated or higher (18):
- RPS28 (ribosomal protein S28)
- LRRN3 (leucine rich repeat neuronal 3)
- PRECSIT (p53 regulated carcinoma associated Stat3 activating long intergenic non-protein coding transcript)
- PRSS3 (serine protease 3)
- TMEM35A (transmembrane protein 35A)
- THBD (thrombomodulin)
- CDK15 (cyclin dependent kinase 15)
- RBX1 (ring-box 1)
- MT1L (metallothionein 1L (pseudogene))
- HYPK (huntingtin interacting protein K)
- MT1F (metallothionein 1F)
- HNRNPH3 (heterogeneous nuclear ribonucleoprotein H3)
- TUBB3 (tubulin beta 3 class III)
- H2BC26 (H2B clustered histone 26)
- HMGB1P5 (high mobility group box 1 pseudogene 5)
- LASTR (lncRNA associated with SART3 regulation of splicing)
- LDHB (lactate dehydrogenase B)
- RPL36AL (ribosomal protein L36a like)

Down-regulated or lower (162):
OPLAH SPPL2A NICN1 IGF1R ELFN2 MEG3 TATDN3 SPOPL FAM120B CBX2 ARHGAP29 GGA3 ANGEL1 GNPTG MLXIP CRKL ABCC5 ZNF652 PPARA PXDC1 ZNF429 NBPF1 MICAL3 WASF3 MAP3K1
DNM3 EVC2 KRT19 CCDC57 GLIS1 SKP1 FEZ2 GPR173 KCTD17 TRPC1 ZFPM2 MKLN1 MED22 EXOC2 MED13L PIEZO1 MTCL1 SMG1P3 SPTLC1 FTO TMEM259 ASB6 UBE2Q2 ECH1 NRIP3
KLHL29 MOGS UBXN2A OAZ1 USP48 GSTP1 GRN DDIT4 OAF EHD3 CTC1 ANKLE2 SETD2 C6orf47 PIAS2 GNAI1 PRKAA2 CCNL2 ZDHHC12-DT PGRMC2 TRMU SRXN1 ERBIN TRPC4AP FBLN5
GAPVD1 BCKDHB ITGB3 HMGCS1 IAH1 FLVCR2 MVD VEGFA PCK2 RABEPK MCEE SDHAP3 SNX30 SNORD43 ACLY MTA3 ANPEP SDHAF1 GPI ZZEF1 EHBP1 RECK SC5D RNF10 FLYWCH1
COX5B TRIM32 MBD6 PLEKHM1 ARID1B RIC8B ATP6V0A2 PDPR2P SLC36A4 TSC2 DGKD MIR138-1 SMCO4 GGT7 GLIS2 ZNF469 SMURF1 HACE1 CLU PGS1 EFNB2 NUB1 TAPT1 PRSS23 RIC1
PLOD2 TAF1C TBC1D2 PRDX6 LFNG UBN2 IFNAR2 ZXDC SLC7A5 SMARCA4 NME4 KLHDC1 KMT5C RNF103 TWSG1 TUBA1A HMBOX1 MYPOP MAST2 DERA ATP13A1 PGGHG FCHO2 TRIP11 C12orf43
CDPF1 BDNF CRAMP1 PJA2 SLC7A5P1 CYC1 GLS PLA2G4B KMT2C HCG18 FOCAD ERAL1

Set: RP11-545E17.3-ASO_G0223478_03-DEGs
